Organism: Homo sapiens
Source: Enrichr library LINCS L1000 Chem Pert
Set type: genes differentially expressed after treatment with a drug or compound
Resource: https://clue.io/

Up-regulated or higher (104):
ABCF2, ACTG1, ACTL7A, ADAM11, ADAM23, ADCY2, ADCYAP1, ADD3, ADH5, AK2, ALG12, AMACR, AP1M2, AP1S1, APEH, APOE, ARID4B, ARPC2, ASMTL, ASRGL1, ATP2C1, ATXN2L, AURKA, BAP1, BAX,
BCR, BNC2, C2CD5, C5, CACNG5, CAPN6, CARMIL1, CBLL1, CCDC106, CCL25, CCR9, CDC40, CDH3, CDHR1, CDKN2D, CEBPD, CEP76, CFH, CLN8, CNOT7, COL4A3, COL8A2, CPA4, CPD, CPED1,
CREB1, CRY2, CTBP2, CTF1, CTRB2, CYLD, DCAF10, DDIT4, DECR2, DICER1, DPM2, DTL, DYNC2LI1, EIF2B3, EPOR, ERLIN1, EXT1, FAM149B1, FBXL12, FBXO11, FERRY3, FOXRED2, GFI1, GRID2, GYS1,
HEBP1, HLF, HLTF, HSD17B11, IGF2BP2, IGFALS, IGHM, IL21R, INF2, INTS3, JPT2, JUN, KDM4B, MAIP1, MIR9-1HG, MVB12B, NALF1, PCDH7, PTK2B, RFC2, SH3BP5, SLC19A4P, SLC27A3, SMC1A, SNCA,
TCERG1, UBQLN2, UNC93B1, VWA7

Down-regulated or lower (69):
- ABCA1 (ATP binding cassette subfamily A member 1)
- ABCF1 (ATP binding cassette subfamily F member 1)
- ACTR5 (actin related protein 5)
- ADAMTS7 (ADAM metallopeptidase with thrombospondin type 1 motif 7)
- AFF3 (ALF transcription elongation factor 3)
- AGGF1 (angiogenic factor with G-patch and FHA domains 1)
- ALOX5 (arachidonate 5-lipoxygenase)
- AP3S2 (adaptor related protein complex 3 subunit sigma 2)
- APAF1 (apoptotic peptidase activating factor 1)
- APLNR (apelin receptor)
- APOBEC1 (apolipoprotein B mRNA editing enzyme catalytic subunit 1)
- ARL1 (ARF like GTPase 1)
- ATP2B2 (ATPase plasma membrane Ca2+ transporting 2)
- ATP5MJ (ATP synthase membrane subunit j)
- ATP6V0E1 (ATPase H+ transporting V0 subunit e1)
- ATP8B4 (ATPase phospholipid transporting 8B4 (putative))
- ATRN (attractin)
- B3GNT1
- BABAM2 (BRISC and BRCA1 A complex member 2)
- BAD (BCL2 associated agonist of cell death)
- BEND5 (BEN domain containing 5)
- CABIN1 (calcineurin binding protein 1)
- CAPNS1 (calpain small subunit 1)
- CAPRIN1 (cell cycle associated protein 1)
- CBFA2T2 (CBFA2/RUNX1 partner transcriptional co-repressor 2)
- CD320 (CD320 molecule)
- CLCN7 (Cl-/H+ antiporter 7)
- COPB2 (coat protein complex I subunit beta 2)
- CREBZF (CREB/ATF bZIP transcription factor)
- CYP1A1 (cytochrome P450 family 1 subfamily A member 1)
- DCTN5 (dynactin subunit 5)
- DDX27 (DEAD-box helicase 27)
- DDX60 (DExD/H-box helicase 60)
- DEPDC5 (DEP domain containing 5, GATOR1 subcomplex subunit)
- DSN1 (DSN1 component of MIS12 kinetochore complex)
- EED (embryonic ectoderm development)
- EGFR (epidermal growth factor receptor)
- EID1 (EP300 interacting inhibitor of differentiation 1)
- FERMT2 (FERM domain containing kindlin 2)
- FKBP4 (FKBP prolyl isomerase 4)
- GPLD1 (glycosylphosphatidylinositol specific phospholipase D1)
- GTF2E2 (general transcription factor IIE subunit 2)
- GYG2 (glycogenin 2)
- HADHB (hydroxyacyl-CoA dehydrogenase trifunctional multienzyme complex subunit beta)
- HBS1L (HBS1 like translational GTPase)
- HLA-DRB6 (major histocompatibility complex, class II, DR beta 6 (pseudogene))
- HNRNPDL (heterogeneous nuclear ribonucleoprotein D like)
- HNRNPL (heterogeneous nuclear ribonucleoprotein L)
- HROB (homologous recombination factor with OB-fold)
- IGFBP1 (insulin like growth factor binding protein 1)
- IQGAP1 (IQ motif containing GTPase activating protein 1)
- ITCH (itchy E3 ubiquitin protein ligase)
- JMJD6 (jumonji domain containing 6, arginine demethylase and lysine hydroxylase)
- KCND3 (potassium voltage-gated channel subfamily D member 3)
- KIF14 (kinesin family member 14)
- LHCGR (luteinizing hormone/choriogonadotropin receptor)
- LSR (lipolysis stimulated lipoprotein receptor)
- MAP4K4 (mitogen-activated protein kinase kinase kinase kinase 4)
- NOP14-AS1 (NOP14 antisense RNA 1)
- OLFML2B (olfactomedin like 2B)
- OXCT1 (3-oxoacid CoA-transferase 1)
- PFKL (phosphofructokinase, liver type)
- PXN (paxillin)
- RHOV (ras homolog family member V)
- RPN1 (ribophorin I)
- SLC35F2 (solute carrier family 35 member F2)
- STAT5B (signal transducer and activator of transcription 5B)
- TIMM17B (translocase of inner mitochondrial membrane 17B)
- ZC2HC1C (zinc finger C2HC-type containing 1C)

Gene list: CPC006 SW620 6H-ro 28-1675 ?-160.0
